# CPC006 HA1E 6H-BRD-K81473043-0.35

Organism: Homo sapiens
Source: Enrichr library LINCS L1000 Chem Pert
Set type: genes differentially expressed after treatment with a drug or compound
Resource: https://clue.io/

Up-regulated or higher (29):
SMARCD2 BSPRY ZNHIT3 ZNF787 UBE3B IL17RC PSORS1C2 HSPH1 ERLIN1 ATG4B MAPRE3 ESR1 ADH5 HAX1 POLG2 EID1 MELK PHC1 ZNF586 CDHR1 TADA3 IGHM IFNGR1 HSPG2 GAPDH
HBB HSP90B1 DICER1 NREP

Down-regulated or lower (32):
AKR1B1, AMDHD2, ARHGAP32, ARHGAP33, ARID5B, ATF7IP, ATP1A1, ATP5F1D, CARMIL1, CMAS, CSNK2A1, DCAF11, DCAF7, DNAH6, DOCK6, FMO2, GTF2E2, HBB, HEMK1, HTR3A, MAPKAPK2, MYO10, NR3C1, NUS1P3, PSMD9,
RECK, SFN, SH3BP5, SPAG7, SYK, TALDO1, TP53BP1
